CPC004 HEPG2 6H-sib 1893-10.0
Homo sapiens, Enrichr library LINCS L1000 Chem Pert

Set type: genes differentially expressed after treatment with a drug or compound
Resource: https://clue.io/

Up-regulated or higher (42):
ARL4A FBXO24 HFE CCHCR1 TUBB6 BICD2 DDB2 AKAP13 CFLAR CA4 RTF2 HDAC6 DR1 NTRK2 HLTF HBB P4HTM GNL3L HLF HMOX1 SUGCT ASPN AAMDC DLEC1 ASGR1
ADRA1A ZWILCH BRAP CAD APOE DTL CASKIN2 LOXL1 KIF18B BMP15 CD4 CCDC30 IL16 KDM4A CREB3L1 CALD1 OXCT1

Down-regulated or lower (29):
- ASCC3 (activating signal cointegrator 1 complex subunit 3)
- DDX10 (DEAD-box helicase 10)
- TJP1 (tight junction protein 1)
- CDC45 (cell division cycle 45)
- BRCA2 (BRCA2 DNA repair associated)
- FRMPD4 (FERM and PDZ domain containing 4)
- CEP85 (centrosomal protein 85)
- AGK (acylglycerol kinase)
- ALDH18A1 (aldehyde dehydrogenase 18 family member A1)
- C6orf62 (chromosome 6 open reading frame 62)
- ZNF862 (zinc finger protein 862)
- GCAT (glycine C-acetyltransferase)
- PLXNA1 (plexin A1)
- ANO10 (anoctamin 10)
- APOC4 (apolipoprotein C4)
- ATP5F1D (ATP synthase F1 subunit delta)
- APOD (apolipoprotein D)
- RFPL2 (ret finger protein like 2)
- KIAA0319L (KIAA0319 like)
- FANCC (FA complementation group C)
- ICAM3 (intercellular adhesion molecule 3)
- RPL39L (ribosomal protein L39 like)
- GABRR2 (gamma-aminobutyric acid type A receptor subunit rho2)
- CCNH (cyclin H)
- ECPAS (Ecm29 proteasome adaptor and scaffold)
- NOP14-AS1 (NOP14 antisense RNA 1)
- ASGR2 (asialoglycoprotein receptor 2)
- CR2 (complement C3d receptor 2)
- AMPD1 (adenosine monophosphate deaminase 1)
